Organism: Homo sapiens
Source: Enrichr library Table Mining of CRISPR Studies
Set type: hits from tables of published CRISPR screens

Genes (10):
- CCNT1 (cyclin T1)
- CCR5 (C-C motif chemokine receptor 5)
- CD4 (CD4 molecule)
- CXCR4 (C-X-C motif chemokine receptor 4)
- DDX3X (DEAD-box helicase 3 X-linked)
- P17
- SOCS1 (suppressor of cytokine signaling 1)
- SUPT5H (SPT5 homolog, DSIF elongation factor subunit)
- TARBP2 (TARBP2 subunit of RISC loading complex)
- TNPO3 (transportin 3)

Gene list: Therapy hiv targets potential gene, PMC5513397 (Table2)
Study: PMC5513397
